CPC001 PC3 24H-cp 55,940-10.0
Homo sapiens, Enrichr library LINCS L1000 Chem Pert

Set type: genes differentially expressed after treatment with a drug or compound
Resource: https://clue.io/

Up-regulated or higher (8):
- DSG2 (desmoglein 2)
- EP400 (E1A binding protein p400)
- TBXA2R (thromboxane A2 receptor)
- NAXD (NAD(P)HX dehydratase)
- ELAVL1 (ELAV like RNA binding protein 1)
- NOTCH1 (notch receptor 1)
- ADH5 (alcohol dehydrogenase 5 (class III), chi polypeptide)
- PTK2B (protein tyrosine kinase 2 beta)

Down-regulated or lower (10):
- AKTIP (AKT interacting protein)
- CCDC91 (coiled-coil domain containing 91)
- DPF2 (double PHD fingers 2)
- FUT1 (fucosyltransferase 1 (H blood group))
- ITGB5 (integrin subunit beta 5)
- PREPL (prolyl endopeptidase like)
- QTGAL (queuosine-tRNA galactosyltransferase)
- RADX (RPA1 related single stranded DNA binding protein, X-linked)
- STAMBP (STAM binding protein)
- TSPAN6 (tetraspanin 6)
